Organism: Homo sapiens
Source: Enrichr library Disease Perturbations from GEO
Set type: genes differentially expressed in disease samples or models against controls
Resource: http://www.ncbi.nlm.nih.gov/geo/

Up-regulated or higher (275):
ABCB1, ABCB4, ACSL4, ADGRG2, AGA, AJUBA, AKR1B1, AKR1B10, AKR1C3, ANGPTL8, ANO10, ANXA13, ANXA2, ANXA2P2, ANXA3, ANXA4, ANXA5, ANXA8, APOA4, APOBEC3B, APOL3, BEX2, BICC1, BOLA3, C12orf75,
C1orf198, C2orf76, CAP2, CAPG, CCDC102B, CCL15-CCL14, CCL20, CCNB1, CD24, CDKN3, CENPW, CHEK2, CHI3L1, CHST9, CLDN2, CLDN7, CLGN, COL10A1, COL15A1, COL1A1, COL1A2, COL3A1, COL4A1, COL4A2, COL5A1,
COL5A2, COL6A3, COX7A1, COXFA4L3, CRNDE, CRP, CRYAA, CTHRC1, CTR9, CTSK, CXCL1, CXCL10, CXCL6, CXCL8, CYSTM1, DCDC2, DEFB1, DHRS7B, DOLK, DTL, EEF1A2, EFEMP1, ELOVL1, ELOVL2, ELOVL7,
ENPP2, ENPP7, EPCAM, EPDR1, ERICH5, ERMP1, F13A1, F2RL1, FABP4, FABP5, FAIM, FAM169A, FAM171A1, FAP, FAT1, FBN1, FBXO25, FBXO6, FCAMR, FCGR1BP, FGF13, FKBP1B, FMO2, FOCAD, FOXA3,
FRMD6, FZD6, GARS1, GLA, GMNN, GOLM1, GPNMB, GPR34, GPX2, GPX8, GSDME, GSTP1, H1-2, H2AC6, H2BC12, H2BC12L, H2BC4, H2BC7, HEXB, HMMR, HPS5, HS3ST2, HSPA4L, HTR2B, HTRA1,
IER3, IFI30, IFIT2, IL32, ITGA6, ITGAV, ITGB3BP, ITGBL1, ITM2A, KDELR3, KIF20A, KPNA2, KRT18, KRT222, KRT23, LAMA2, LBP, LCN2, LGALS3, LGALS4, LOC100506979, LOC100507603, LOXL4, LPL, LRRC20,
LTBP2, LUM, LXN, MACROH2A2, MAD2L1, MAP1B, MBL2, MCM3, ME1, MID1IP1, MIR181A2HG, MIR4435-2HG, MMP7, MORC4, MOSPD1, MOXD1, MPV17, MVP, MYH4, MYOM1, NCAPG, NCF2, NDC80, NICOL1, NINJ2,
NME1, NQO1, NUSAP1, ODC1, ORMDL2, OSGIN1, OTC, PBK, PCDH17, PCLAF, PDGFA, PDZK1IP1, PIR, PLA2G2A, PLA2G7, PLP2, PLVAP, PODXL, POLR2G, PPDPF, PPIC, PRAMEF10, PRC1, PROM1, PRSS3,
PSMD14, PTGFRN, PTTG1, RACGAP1, RAD51AP1, RAN, RARRES1, RFC4, RGS4, ROBO1, RRM2, RTP3, S100A11, S100P, SAA2, SCD, SDCBP2, SERPINH1, SHBG, SLC12A2, SLC17A3, SLC22A15, SLC35C1, SLC38A1, SLC39A10,
SLC44A3, SLC51A, SLC51B, SLC67A1, SLPI, SMAGP, SMIM24, SORT1, SOX4, SOX9, SPINK1, SPINT2, SPON2, SPP1, SPSB1, SRXN1, STEAP1, STMN2, SULT1C2, TAGLN2, TAX1BP3, TCEAL9, THBS2, TIGAR, TIMP1,
TM4SF4, TM4SF5, TMEM139, TMEM185B, TMEM200A, TMEM45B, TNFRSF12A, TOP2A, TP53I3, TPX2, TREM2, TSPAN8, TUBA1C, TYMS, UBD, UBE2Q2, UGT1A6, UGT1A8, VAMP5, VCAN, WDR13, XPNPEP2, ZMAT3, ZNF667-AS1, ZWINT

Down-regulated or lower (325):
AADACP1 AADAT AASS ABCG2 ABHD18 ACADS ACADSB ACSM3 ACVR1C ADAMTS1 ADGRA3 ADH6 ADM ADRB2 AKAP12 AKR1D1 ALAS1 AMY1A ANGPTL4 ANGPTL6 ANKRD37 ANO1 AOC1 APOLD1 ARHGEF26
ASB9 ASPA ATF3 BBOX1 BCHE C21orf91 C9orf72 CAPN3 CBLN3 CBX7 CCL3 CCL4 CCN1 CCN2 CCS CD55 CD5L CD69 CDHR5 CEBPB CEBPD CETP CFHR3 CFP CHAD
CISH CLDN14 CLEC4G CLEC4M CNDP1 CNNM3 CPED1 CPS1-IT1 CRHBP CSRNP1 CUX2 CXCL2 CXCR4 CYP1A1 CYP1A2 CYP26A1 CYP2C19 CYP7A1 DAPK1-IT1 DBH-AS1 DCPS DDIT4 DGAT2 DHRS2 DIRAS3
DNMT3L DUSP1 DUSP10 DUSP5 EFHD1 EGR1 EGR2 EGR3 ELL2 EP300-AS1 EPB41L4B EPHX2 ERRFI1 ETNK2 FAM117A FAM151A FAM76B FCN2 FCN3 FITM1 FKBP5 FMO5 FNIP2 FOLH1B FOS
FOSB FOXO1 FREM2 FST FTCD FXYD1 G6PC1 GADD45B GADD45G GASK1A GFOD1 GFRA1 GLYAT GNE GNMT GOLGA4 GOLGA8B GPAT3 GPR88 GSAP GSTT2 GZMK HAMP HAO2 HEPACAM
HERC5 HINT3 HMOX1 HNRNPU HOMER2 HSD17B14 HSPA1A HSPA1B HYCC2 ID2 ID2B IDO2 IER2 IFI44L IGFALS IGFBP1 IGFBP3 IGHG2 IGKC IGKV1OR2-108 IGKV4-1 IGLC7 IGLV2-23 IL10 IL10RA
IL13RA2 IL1RAP IL1RN IL20RB IL2RB IL6R IRF8 IRS1 IRS2 JCHAIN JUN JUNB KANK4 KBTBD11 KCNN2 KLF4 KLF6 KLF9 KLHL15 LGSN LILRB5 LINC00844 LINC01000 LINC01002 LINC01018
LINC01093 LINC01554 LINC01558 LNP1 LOC100133660 LOC100190986 LOC100286909 LOC100505584 LOC100506948 LOC100507389 LOC101926960 LOC114224 LOC285074 LOC285812 LOC652493 LPA LRRK2 LURAP1L LYVE1 MAFF MAMDC4 MAN1C1 MAP2K1 MARCO MIR570HG
MLXIPL MME MPND MROH2A MT1E MT1F MT1G MT1H MT1M MT1X MTARC1 MTARC2 MX2 MYO1B N4BP2L1 NAMPT NBPF9 NCOR1 NECAB2 NECTIN3 NFIL3 NFKBIA NLRC5 NPIPB3 NPY1R
NR3C2 NR4A1 NR4A2 NR5A2 NTF3 NTN4 OAT OVGP1 PCOLCE2 PDK4 PER1 PFKFB3 PHLDA1 PKD2 PLAC8 PLGLB2 PLIN1 PLPP3 PMS2P9 POLR2J2 PPM1K PPP1R15A PPP1R1A PRRG4 PSAT1
PSMA3-AS1 PTGS2 PZP RAD54L2 RAPH1 RCAN1 RCL1 RETREG1 RGS1 RGS2 RHOB RND3 RNF125 RORC RPS16P5 RPS27 RSAD2 S100A12 SALL1 SCARA5 SCG5 SDHAP1 SDS SELL SERPINE1
SGCE SGK1 SIGLEC1 SIK1 SIRT1 SLC16A10 SLC16A4 SLC19A2 SLC20A1 SLC25A25 SLC38A2 SLC47A1 SLC6A1 SLC6A16 SLCO1B3 SMG1P3 SMG1P5 SMOC1 SNORA28 SOCS2 SORL1 SRD5A2 SSTR1 ST3GAL6 SULT1E1
SYBU TCIM TENT4A TGDS TGFBR3 THEMIS2 TIPARP TKFC TLCD4 TOB1 TP53INP2 TRIB1 TSC22D3 TSPAN7 TTC36 UGT2B17 VIPR1 VMP1 ZBED3 ZBTB16 ZFAND5 ZFP36 ZG16 ZNF331 ZNF385B

Gene set: Alcoholic Hepatitis DOID-12351 human GSE28619 sample 477
Study: GSE28619
